Gene list: Ethionamide
Species: Homo sapiens
Database: Enrichr library LINCS L1000 Chem Pert Consensus Sigs
Set type: genes differentially expressed after treatment with a drug or compound
Resource: https://maayanlab.cloud/sigcom-lincs/#/Download

Up-regulated or higher (246):
TARP CXCL6 SLC39A14 DUSP5 PLSCR1 TCIM PTGS2 NKX3-1 FMO3 PIPOX ZMYM2 CHIC2 ALDH2 FCER1G BCL2A1 HPGD CLEC7A GNLY EXOSC5 GREB1 AZGP1 FGL2 C6 CLEC10A PBXIP1
IGFBP4 GZMA GATM CST1 C1R TGM2 SORBS1 ACKR1 CLGN ITGAE MYH11 BCAS3 SLC46A3 THAP11 MSMB ROBO1 TPBG RGS1 CXCL13 ZSCAN18 MS4A4A VLDLR RRAGD GYG1 CSRP2
ODC1 CALCOCO2 TUBD1 RNF167 FCGR3B BAD EPHA3 EGR1 DUSP3 GRAMD4 PRMT1 S100A12 BAG3 CD48 PYCARD STC1 CXCL12 PLK2 ALDH1A1 MBP NTS GPX3 EMC6 S100P INHBB
MPHOSPH9 AKR1C2 TNS1 FGF13 ORM1 BASP1 LUC7L3 ABL1 RHOB ATP2A3 STOM CORO1A COG7 CXCL5 PROM1 WWOX PTGIS C5 ARG1 ATP5MF CP AIF1 PLN NAMPT CCR2
AKR1B10 CD300A FKBP11 CD8A MPHOSPH8 FPR1 CPA3 CELF2 FCER1A TFPI2 FHL1 MALT1 KCNAB1 KCNJ8 ISG20 LY96 PDE8B ATP6V1D OLFM1 CD36 IFRD1 TBC1D31 ZNF586 CDK5R1 APOLD1
PARM1 MYO1F SLC24A3 ALDH3A1 ORAI3 THBS4 PBX1 GALNT14 CITED2 HPGDS PDZK1IP1 SLC35F2 KLK11 CALML3 TMSB15A CLU AKR1C3 NPTX2 NBEA CST7 NKG7 CXCL9 GSTA1 TRIP6 NCK1
CFH SERPINA3 MPPED2 UGCG TOM1L1 FGA CHRDL1 TRMT11 TFPI FIS1 GZMK ACTG2 PAEP TRIB2 CDC25B AXL CXCR2 APOD CD38 TGM3 TMEM268 TMEM131L MS4A6A PLAC8 TTN
SPART PAGE4 GZMB IDO1 CCDC69 AKR1C1 CYP4F3 SAT1 FAM216A FGB DES THBD MAGED1 FGG ENPEP C1S PCOLCE2 VWF TF G0S2 NPY1R ABCB6 COCH CRCT1 CRISP3
CKS2 RASSF4 ARPP21 WWTR1 MCTP1 CNN1 CERK MRPL57 KCNMB1 OGN CD2 NPAS2 HSD11B1 PLOD2 SOX11 AHNAK2 CSF2RB NR1H2 SOD2 KLHL41 CALU KLK12 AKAP10 KLF2 NRCAM
GUCY1A1 TP53 TMCC1 ZMYM5 SERPINB4 HP RIDA GABRA5 ACTC1 MB TGFA LDLRAD4 HILPDA ISOC1 APPBP2 POLR1D CHI3L1 CAP2 HSPB8 SCD CXCL1

Down-regulated or lower (248):
ACTA2, ADD3, AHNAK, AHR, ANXA11, APLP2, AQP3, ARHGDIB, ARHGEF40, ASPH, ATP9A, BACE1, BHLHE41, CA2, CAMK2N1, CAPN2, CAST, CBLB, CCL4, CCNB1, CD74, CD83, CD99, CDC20, CDC42,
CDKN1C, CFTR, CHD7, CHGB, CHN1, CKB, CLCA1, CLCN3, CLIC5, COL10A1, COL11A1, COL3A1, COL5A1, COLEC12, CRELD2, CRKL, CST6, CSTB, CTDSPL, CTNND1, CTSK, CTSZ, CXCL14, DAB2, DACH1,
DAP, DEFA5, DEGS1, DHRS2, DIRAS3, DLK1, DNAJC6, DSP, EGFL6, EIF2S3, EIF5B, EMP1, EPB41L4B, EPHB2, ERO1A, EXPH5, FBLN1, FGFR2, FOLR1, FSCN1, FUCA1, FXYD5, GAL, GAS7, GCLM,
GLIPR1, GNAS, GOLIM4, GOLM1, GPRC5A, HEPH, HIC2, HLA-DRA, HLA-DRB1, HMG20B, HOMER3, HOXB6, HOXB7, HOXC6, HS2ST1, HSD11B2, ICAM1, ID3, IGF2BP3, IL17RB, ISG15, ISLR, ITGA6, ITGBL1, ITPRID2,
JPT1, JUP, KCTD12, KLHDC2, KLK1, KRT14, KRT17, KRT20, KRT7, L1CAM, LAMA3, LAMB1, LAMC2, LEFTY1, LGALS3, LGR5, LIMA1, LIMCH1, LMO2, LOXL1, LPL, LRRC15, LTBP1, LUM, MAB21L2,
MAGEA3, MARCKS, MECOM, MEX3D, MFAP2, MFSD12, MKNK1, MMP11, MSX1, MT1E, MT1F, MT1H, MUC13, MX1, MXRA5, MXRA8, MYO1D, MYO6, NAT1, NDRG1, NEDD9, NETO2, NFATC3, NFKB2, NR2F1,
NRIP1, NT5E, NTRK2, NVL, OPTN, OSBPL3, PARP2, PCOLCE, PCSK1, PDGFD, PI4KA, PIEZO1, PLP2, POSTN, PPARG, PPFIA1, PRAME, PRKD3, PSD3, PTGER4, RAB1A, RAB25, RAB5C, RCAN2, RGCC,
RIN2, RNF128, RNH1, RPS6KA2, RRAS2, S100A2, SCG5, SCGB1D2, SCNN1A, SCPEP1, SECISBP2L, SELENOP, SERPINB5, SF3A2, SFRP4, SFTPA2, SFTPB, SFTPC, SGCB, SHC1, SKP2, SLC1A3, SLC39A8, SLC75A1, SMAGP,
SNAP25, SNX13, SOAT1, SON, SPARC, SPINK1, SPOCK2, SPRR1B, SPTAN1, SRGN, SSX1, STAG3, STMN2, TACSTD2, TBXA2R, TCEAL9, TENT5A, TES, TESK1, TGFBR3, TIMP2, TIMP3, TJP2, TMBIM1, TMEM176B,
TMT1A, TNF, TNFSF4, TOX, TPM4, TRH, TRIM2, TRIM22, TTC3, UGT8, UNC13B, UPK1B, USP6NL, VPS28, VSNL1, VTCN1, WASHC4, WASHC5, WLS, XBP1, XPNPEP1, YWHAB, ZBED1
